Organism: Homo sapiens
Source: Enrichr library LINCS L1000 Chem Pert
Set type: genes differentially expressed after treatment with a drug or compound
Resource: https://clue.io/

Up-regulated or higher (137):
DTX3, DNMT3L, CORIN, DSG1, CDH3, ALDOB, MAIP1, GUCY1B1, ATF1, AKR1C2, HSD17B11, CNKSR1, CYP2W1, PDLIM1, UNC93B1, FUS, DRD2, DSC2, EPN2, ITGA4, GFI1, CFH, PTPRO, EZH1, MVB12B,
DYRK1A, CDHR1, CAV2, CRTC1, ATP2A3, EDEM3, MNAT1, ASRGL1, ATP1A1, EHD1, TRAP1, CHMP4A, PRB1, CPD, EMC7, IGF1R, AURKB, ECD, CLIP1, ADCY2, EPOR, EDA, TAF1D, COTL1, UBQLN2,
DNAJB1, CT62, CYP2C9, CPA4, IL22RA1, PKP3, ATXN10, C5, CORO2B, FOXRED2, DNAH9, CDKN2A, GRID2, ANG, GDI2, PTK2B, CAT, DCAF10, RBM15B, CDKN2D, XPNPEP3, AAMDC, CBFA2T3, SNCA, SMC1A,
CHRNA9, COQ8B, NOTCH1, TRAPPC3, CCL25, COL8A2, ACAN, JUN, BAP1, CNTN1, HNRNPH3, CYP1A2, FBXL6, FUT1, AKR1B1, TAX1BP1, GTSE1, MPIG6B, ARID4B, REX1BD, CCNA2, CEP76, PLXDC1, DAPK1, DDX18,
CELSR3, ANP32A, LAP3, ESR2, PHKB, CTRB2, OR2B2, NAXD, PRKAG2, CORT, ACAP1, ACTG1, CRY2, ERLIN1, NRG1, BTF3P11, DYNC2LI1, ARID5A, ADH5, PROS1, FSCN1, BEX4, HIGD1B, ELP3, LOXL1,
CYP2R1, H4C1, CALM1, APOE, ALDH1L1, C2CD5, VWA7, POLE2, CBLL1, CROCC, GUCY1B2, BAX

Down-regulated or lower (176):
BCLAF1, DYRK1B, HMGCS1, EPS8L2, BMP5, NTRK2, CAPRIN1, LINC00652, MTFR1, DDOST, ASNS, RECK, FOLH1, NUS1P3, GABBR1, COL4A6, GUCY1A2, ADAMTS7, BCL6, CENPA, CCNK, CES3, GML, ADCY1, ALOX12B,
IPO9, EIF4G1, ANKLE2, DCAKD, CNOT2, API5, H2AC8, COX5B, USP7, LHCGR, CACNG1, ITSN2, HNF4A, CTSE, ARL3, TGFBR2, CDKL5, EED, WASF3, ATP6V1D, CDC42EP3, APAF1, CDK7, GPR161, ATP6V0E1,
ALOX12, RAB31, ACTR5, CYP2C9, ANKRD27, CDHR5, CASK, ACAD8, BRD3OS, NPRL3, FUBP1, CHRNA4, H2AC6, DFFB, ANKRD2, FERMT2, CHI3L1, LAGE3, DBN1, EPHB1, ASB8, HLA-DMA, CDH18, IFT122, LSR,
CALU, CNOT4, JMJD6, ARAP3, FGFR2, DUSP3, AFF1, ARL1, MYL9, ANKRD12, DNAH6, WWC2, LINC01565, STAT5B, ASTN1, SMIM2, PSME2, ATF4, GTF2A1, ZC2HC1C, KNG1, CDC123, ATP8B4, GPLD1, FLJ11292,
SACK1E, EGFR, CETP, HSP90B1, CEP85, AMH, APP, PTPRC, DEGS1, BMP1, CD47, ADAM5, ATP6V0A1, ATP6V1A, CDC16, AGK, DAXX, COL5A1, MAPKAPK2, NENF, PLPP1, IDH1, FMO5, ADH5, DDX27,
BABAM2, C2CD2, ARHGAP25, ACTA1, CACNB1, ATG3, DTNB, TIMM17B, MBTPS1, CD84, ADGRE3, GPX7, ACTB, CRYBB1, ANXA3, DNAJC22, KIFBP, ITGB5, ASB1, AURKA, CACNG2, H2AC4, AMD1, IFFO1, ELMO1,
DLX4, DNAJC1, COX6A1, FUT2, FRAT2, NFATC4, OXCT1, DDX3X, FXYD3, SPAG7, LYRM1, GRN, ANO10, EPHA4, GFI1B, IKBKE, CLDN11, MARS1, CD164, RAB11B, TRAPPC6A, ATP5MJ, ANKHD1, CDC14A, BCAR3,
CADM4

Gene list: CPC001 PC3 24H-rottlerin ncgc00025228-11-10.0
